Organism: Homo sapiens
Source: Enrichr library FANTOM6 lncRNA KD DEGs
Set type: genes differentially expressed after knockdown, knockout, mutation or overexpression of the named gene
Resource: https://fantom.gsc.riken.jp/6/

Down-regulated or lower (22):
CEP43 BIRC6 KLHDC4 ZKSCAN8 IGF1R SETD3 WDR82 ARID3B SLC25A40 MAGI3 DERL2 C2orf74-DT MAGI2 MAPK1 ULK4 TAF8 EDA2R MBD5 IMMP2L LNPK AVEN TAF3

Gene set: AC016747.3-ASO_G0212978_01-DEGs
